Gene set: cSARS Bat SRBD_72Hour_None_GSE37827
Species: Homo sapiens
Database: Harmonizome dataset GEO Signatures of Differentially Expressed Genes for Viral Infections
Study: GSE37827
Link: http://www.ncbi.nlm.nih.gov/geo/query/acc.cgi?acc=GSE37827
Set type: virus perturbation
Association: gene-virus associations by differential expression of gene following viral infection
Measurement: gene expression by microarray

Increased expression (299):
PTP4A1 PCGF5 CYP1B1 CXorf38 PLEKHA4 HLA-DPB1 UNC5CL FAM91A1 SEMA6D GLIPR1 STAT4 MAP2K6 PSME2 BHLHA15 KRT12 OAS3 KLF15 TRIM14 EGR1 TRIB2 HLA-DRB1 PLCH1 GBP4 CCR1 HCP5
PPP4R4 CA13 LINC00161 BTN3A2 IRF1 APOL3 FAM153A GRK3 VCAM1 UBQLNL IDO2 GOLGA6A RNF19B GIMAP2 APOL6 NFE2 GRM3 TRMT44 TOR1B KLF3 SLC25A28 GJA1 PIM3 ESPNL SOCS3
WARS1 ISG20 LINC00313 HLA-DOA TRIM38 SCN3B OR10T2 CXCL3 APOBEC3G PHF11 EFNA1 HLA-C ADCY10P1 CA8 CCL20 DENND1A XAF1 LOC399491 IFIH1 KIAA0408 S100A8 PARP12 BCL2L15 PDLIM4 OR4N4
PPP2R2A IFITM2 MT1M FBF1 NFE2L3 ZBTB43 PNPLA8 IL18R1 CER1 LAMP5 LINC00114 HLA-DPA1 HSPB9 ZNF213 SPTBN5 WDFY4 KCNC1 NAGLU FOXO1 CSAG2 BST2 SP140L CNDP2 CDCP1 GC
ZCCHC2 HERC5 DGLUCY RIGI RTN3 ITGAD KIR2DS2 MOV10 IFITM4P GCC2 NEXN-AS1 IFI16 SMG8 FBXO16 EEF1AKMT3 TNFAIP3 ZNFX1 PLCZ1 DTX3L AQP12A BIRC3 RGS11 MAP3K8 TRIM5 ADAM28
TNF IRF7 ATP6V1C2 HSPA12A RHBDL2 PTPN22 GPRASP1 SLC30A7 ETV7 REG3G IGKV2-24 MAGEA10 H1-6 ZDHHC14 RBM5 FNDC3A RGS22 PML MOB3C TRA2B GBP1 SLC22A2 TLL2 DAPP1 CD38
STAT5A HDX SLC22A9 SLC1A3 CARINH XKR4 EPSTI1 ZNF224 NLRP1 SAMHD1 TMEM272 MAP3K13 THEMIS2 LGALS3BP SAMD9 CHD6 NBPF22P IKZF2 WDR24 ZBP1 PRICKLE4 VNN3P CXCL5 ITGA8 RSAD2
CPEB4 AZI2 KCNN3 KCNK6 ATP12A GPR65 PNMA8A COQ10A CD34 ATXN7 NRP1 MUC13 ANKRD13A BACH1 PKHD1 CYP4F22 BCL2L11 CSF1 SLFN5 CD53 FLJ21408 GK OSTM1 FLT3LG IFNB1
HORMAD1 DSCR8 NR3C1 CEACAM3 IFIT3 KRTAP9-3 LIFR SOX6 CFHR3 TNFSF13B RUNX2 TFIP11 BCL2L14 JUNB TIA1 ARHGAP44 RNF213 OVOL1 KSR1 GMPR MGAT3 CIITA DNAJB4 ZNF688 EDN3
PARP10 GGT5 CFLAR PTGS2 SLC24A1 NPEPPS CRISPLD1 KIF25 CXCL6 IER3 GADD45G PLD4 SERPINA3 FASTK RNASEL B3GNT9 CXCL9 CCDC71L AMBRA1 PRSS37 GCNT2 SETX ATP8B2 PIGR SLC6A13
FOXP3 HLA-DRB5 NAA25 KLHL5 PHF8 NOTCH2NLA HLA-B SYNPO2 CA3 NHLRC3 PLIN5 OTUD4 DRAM1 CH25H ADAR USP18 SEC61A2 PDZK1IP1 CIMIP6 IFNAR2 ERAP1 PABIR3 SIX4 HLA-DQA2 NCK1
CKM GSDMC RELB PTAFR TAP1 KCNS1 LOC728743 FUT2 POU2F2 CX3CL1 ANKFY1 TMC6 CSNK1A1 PARP9 ACTN2 ZNF177 SERPINA13P PARP14 CRYGB CASP1 RABGAP1L TIPARP BBC3 SERPINB9

Decreased expression (300):
MGAT5B, RPUSD4, BMPR1B, KIDINS220, CRIP2, DIPK2A, GATC, EIF1AD, TTLL4, B4GALT6, SLC25A48, SART1, L2HGDH, FZD4, CAMK4, ADK, FYB2, PIK3IP1, SLC25A21, ADAM23, MXD4, NUP43, MAL, TP53, KLHDC4,
CAPN13, LOC158402, PCBP2, PCDHA1, COL24A1, RAB3B, BKGD, CFL2, CITED2, MACROD2, NLN, SMAD6, ATP13A2, SANBR, SERPINA5, PDE1C, EIF4EBP2, GM2A, TSPAN14, KLC4, NPM1, HAB1, BIVM, GCSH, LINC00526,
LGI2, TNNT2, PALMD, MCM9, DCP2, AMIGO1, TMTC3, SREK1IP1, UNC45A, VSIG10, PCNX4, PTPMT1, ARHGDIA, AGMAT, PLXND1, CAV1, CCDC150, PAQR9, SNAP25, LPCAT2, GEN1, RYR2, CHST3, CTNNBL1, LOC730961,
NDST1, PBX3, CLASP2, SNHG8, UBE2V1, PKN3, ADCY1, HS3ST5, LZTS1, PCYOX1, SLC36A4, DEPDC7, MIB1, CAV2, ENC1, ZNF90, FLJ23867, G2E3, IMPDH1, DNM1L, PROX1, SERTAD4BP, IVL, ZNF653, SDHAP1,
PARP16, VPS51, AP1M1, ACTR3B, RNF182, ALDH3A1, TDRD3, POLH, SORT1, TIPE1, SCGB2A2, PCOLCE2, HADH, ZBTB44, AMIGO2, MRE11, CORO1C, SPECC1, ANP32B, ANKRD18B, MTMR1, SLC35E3, BOP1, P2RX7, SYT13,
TRMT9B, NBEAL2, ANKH, CCBE1, POLR1G, H19, ADRA2C, FAIM, MAP3K21, FGFR1, IPO8, MTARC1, GNL1, LINC00622, LOC646719, HOMER2, TTLL12, UNG, ATP1A1, AMOT, GJB4, SDK1, DSC2, RIMS1, SSX4B,
NUP214, TPRKB, ACOX3, YPLR6490, TXNRD3, SNRNP48, TDRKH, ABHD15, TAX1BP3, SCHIP1, ONECUT1, ZNF469, MPP7, TOB2, NIPAL3, DCAF16, UPK1A-AS1, PARVA, PNPO, HBS1L, SYNGAP1, ATP6V1B1, HNRNPL, TOMM34, NEXN,
NUP160, ACAD9, CBX5, PTPN3, DCTN1, GPR161, TRIP13, SCP2, SCD5, ELAPOR2, IL1R1, SNTA1, RPL22, MMP23B, NEFH, RPLP0, CCL23, NEK10, POLE, TPP2, ANXA3, SUSD5, TSPYL1, ZNF684, PLK4,
BUB3, TOM1L1, MRPL51, STK33, TDH, PPIA, DOK4, FAM81A, FLJ37201, ADCY5, ETFB, PTDSS1, PHLPP1, EFCAB11, MTSS1, KATNAL2, SERPINA4, KNL1, DCBLD2, HNF1B, CA2, CBFB, ACP1, MYO5A, MIR600HG,
TMEM178B, RNASE2, OXR1, DMD, CHRAC1, CEP68, ACTR3, STXBP2, GPM6B, PXMP2, TBL3, FGFR4, AKT1, BRPF1, SCN9A, PPP3CC, ZNF471, TMA7, PLRG1, WDR1, HYAL3, USP46-DT, HERC3, POU5F1P4, APOLD1,
COBL, C9orf40, RASSF1, EPO, SCGN, CENPI, AP2M1, SPRTN, MSN, IVD, PFKFB3, HAT1, C8orf34, KLRG1, ARHGEF6, ARL4C, UGT2B15, PGM5-AS1, FBXL2, ANKRD20A5P, GLUD2, CTNNAL1, CYYR1, RBIS, BLOC1S5,
MEIOC, KRT4, KAT6B, TTF2, FDPS, LRP6, RAB11B, RUNDC3B, BPNT2, DNM1, ATP6V0A4, EML1, AHNAK, WDR47, DYNC1I2, LGALS13, GET1, PRADC1, CCND2, PGM2L1, MYO3B, PARPBP, ISL1, NALCN, MAPRE2
